CRCGN017_MCF10A.WT.HP_24H:O06
Homo sapiens, Harmonizome dataset Carcinogenome Chemical Perturbation Carcinogenicity Signatures

UnTrt perturbation at 24 h in MCF10A.WT.HP (Carcinogenome)

Set type: small molecule perturbation
Association: gene-small molecule perturbation associations by differential expression of gene following small molecule perturbation
Measurement: gene expression by L1000 assay

Increased expression (26):
CCP110, ARID5B, PACSIN3, GADD45A, EDEM1, GNAI1, RPP38, DENND2D, BAMBI, EIF4EBP1, DFFB, GNA15, METRN, RUVBL1, PLSCR3, TRAPPC6A, KCTD20, HTR2B, TEX10, GAMT, FOXJ1, HBB, NEK4, GALNT12, CNN2,
BTBD1

Decreased expression (23):
- NSDHL (NAD(P) dependent 3-beta-hydroxysteroid dehydrogenase NSDHL)
- KRT14 (keratin 14)
- PRCP (prolylcarboxypeptidase)
- FAIM (Fas apoptotic inhibitory molecule)
- KLHL21 (kelch like family member 21)
- GDI1 (GDP dissociation inhibitor 1)
- SSR4 (signal sequence receptor subunit 4)
- F8A2 (coagulation factor VIII associated 2)
- CETN2 (centrin 2)
- CORO1A (coronin 1A)
- SLC35G2 (solute carrier family 35 member G2)
- FABP3 (fatty acid binding protein 3)
- ACKR1 (atypical chemokine receptor 1 (Duffy blood group))
- BASP1 (brain abundant membrane attached signal protein 1)
- MECP2 (methyl-CpG binding protein 2)
- FAM50A (family with sequence similarity 50 member A)
- IDH3G (isocitrate dehydrogenase (NAD(+)) 3 non-catalytic subunit gamma)
- KCTD5 (potassium channel tetramerization domain containing 5)
- BCAP31 (B cell receptor associated protein 31)
- DKC1 (dyskerin pseudouridine synthase 1)
- GET1 (guided entry of tail-anchored proteins factor 1)
- VAMP7 (vesicle associated membrane protein 7)
- ZNF185 (zinc finger protein 185 with LIM domain)
